Organism: Homo sapiens
Source: Enrichr library LINCS L1000 Chem Pert
Set type: genes differentially expressed after treatment with a drug or compound
Resource: https://clue.io/

Up-regulated or higher (64):
ABCB6 ABI2 AGK AJAP1 ANAPC13 ANKRD34C APOF ARF4 ASB8 ATP2C1 ATP6V0A1 ATP6V0A2 AURKA BCKDHB CAPN1 CASP8 CCNA2 CTNNAL1 CYP2E1 CYTH1 DDX27 ECD EIF1AX FBXL12 GAR1
HEMK1 HNRNPH2 HUNK HUS1 IGF2BP2 IL16 IL17RC INTS9 INVS IPO9 KCNQ2 KRT4 LSR MAB21L1 MAP2K2 MEIS3P1 MFNG MSX1 MTMR7 NBR1 NCR1 NCR3 NUP62 ODAD2 OSBPL7
PKP3 POLR2I PPIA PRPSAP2 RECK RETREG2 SMYD3 SYNRG TADA3 TBC1D1 TCP10L3 TGFBR2 TP53BP1 XPNPEP2

Down-regulated or lower (68):
- ADCY2 (adenylate cyclase 2)
- ADCY3 (adenylate cyclase 3)
- AICDA (activation induced cytidine deaminase)
- AIMP2 (aminoacyl tRNA synthetase complex interacting multifunctional protein 2)
- AP1M2 (adaptor related protein complex 1 subunit mu 2)
- AP3D1 (adaptor related protein complex 3 subunit delta 1)
- APC2 (APC regulator of Wnt signaling pathway 2)
- APOOL (apolipoprotein O like)
- ARID5B (AT-rich interaction domain 5B)
- ARMC1 (armadillo repeat containing 1)
- ATP2C1 (ATPase secretory pathway Ca2+ transporting 1)
- ATXN2L (ataxin 2 like)
- BCR (BCR activator of RhoGEF and GTPase)
- BRD4 (bromodomain containing 4)
- CAMK1G (calcium/calmodulin dependent protein kinase IG)
- CARMIL1 (capping protein regulator and myosin 1 linker 1)
- CD6 (CD6 molecule)
- CEBPE (CCAAT enhancer binding protein epsilon)
- CELF2 (CUGBP Elav-like family member 2)
- CENPS (centromere protein S)
- CETN2 (centrin 2)
- CGREF1 (cell growth regulator with EF-hand domain 1)
- CHP2 (calcineurin like EF-hand protein 2)
- CHRNB1 (cholinergic receptor nicotinic beta 1 subunit)
- CLDN7 (claudin 7)
- CLN8 (CLN8 transmembrane ER and ERGIC protein)
- COL8A1 (collagen type VIII alpha 1 chain)
- DENR (density regulated re-initiation and release factor)
- DHRS2 (dehydrogenase/reductase 2)
- DHRS7 (dehydrogenase/reductase 7)
- DIAPH2-AS1 (DIAPH2 antisense RNA 1)
- DLEC1 (DLEC1 cilia and flagella associated protein)
- DPYD (dihydropyrimidine dehydrogenase)
- DPYSL3 (dihydropyrimidinase like 3)
- DUSP22 (dual specificity phosphatase 22)
- EIF3M (eukaryotic translation initiation factor 3 subunit M)
- EIF4A1 (eukaryotic translation initiation factor 4A1)
- EIF4E2 (eukaryotic translation initiation factor 4E family member 2)
- EPS8L2 (EPS8 signaling adaptor L2)
- FASN (fatty acid synthase)
- FGA (fibrinogen alpha chain)
- FGF5 (fibroblast growth factor 5)
- GGA1 (golgi associated, gamma adaptin ear containing, ARF binding protein 1)
- HCN2 (hyperpolarization activated cyclic nucleotide gated potassium and sodium channel 2)
- HHEX (hematopoietically expressed homeobox)
- HLA-DMA (major histocompatibility complex, class II, DM alpha)
- KCTD5 (potassium channel tetramerization domain containing 5)
- LINC01565 (long independently transcribed non-coding RNA 1565)
- NOP14-AS1 (NOP14 antisense RNA 1)
- NOSIP (nitric oxide synthase interacting protein)
- NUP133 (nucleoporin 133)
- PC (pyruvate carboxylase)
- PRB1 (proline rich protein BstNI subfamily 1)
- PSMC6 (proteasome 26S subunit, ATPase 6)
- SH3BP5 (SH3 domain binding protein 5)
- SLC35F2 (solute carrier family 35 member F2)
- SLC38A2 (solute carrier family 38 member 2)
- SLC5A6 (solute carrier family 5 member 6)
- SYK (spleen associated tyrosine kinase)
- TWF2 (twinfilin actin binding protein 2)
- XBP1 (X-box binding protein 1)
- ZNF783 (zinc finger protein 783)
- ZNF79 (zinc finger protein 79)
- ZNHIT2 (zinc finger HIT-type containing 2)
- ZNHIT3 (zinc finger HIT-type containing 3)
- ZNHIT6 (zinc finger HIT-type containing 6)
- ZSCAN18 (zinc finger and SCAN domain containing 18)
- ZSCAN2 (zinc finger and SCAN domain containing 2)

Gene set: CPC004 HA1E 6H-colforsin-10.0
